# CRCGN014_HEPG2_24H:D02

Organism: Homo sapiens
Source: Harmonizome dataset Carcinogenome Chemical Perturbation Carcinogenicity Signatures
Set type: small molecule perturbation
Association: gene-small molecule perturbation associations by differential expression of gene following small molecule perturbation
Measurement: gene expression by L1000 assay

aroclor 1260 38.4 um perturbation at 24 h in HEPG2 (Carcinogenome)

Increased expression (86):
- PPARG (peroxisome proliferator activated receptor gamma)
- CNPY3 (canopy FGF signaling regulator 3)
- CTSL (cathepsin L)
- GNAI1 (G protein subunit alpha i1)
- EPN2 (epsin 2)
- PRAF2 (PRA1 domain family member 2)
- CDC45 (cell division cycle 45)
- EGF (epidermal growth factor)
- MOK (MOK protein kinase)
- NUDT9 (nudix hydrolase 9)
- DYRK3 (dual specificity tyrosine phosphorylation regulated kinase 3)
- MLLT11 (MLLT11 transcription factor 7 cofactor)
- ABHD6 (abhydrolase domain containing 6, acylglycerol lipase)
- MVP (major vault protein)
- GATA3 (GATA binding protein 3)
- TXNRD1 (thioredoxin reductase 1)
- DYNLT3 (dynein light chain Tctex-type 3)
- GFOD1 (Gfo/Idh/MocA-like oxidoreductase domain containing 1)
- NPDC1 (neural proliferation, differentiation and control 1)
- ALDOC (aldolase, fructose-bisphosphate C)
- PNKP (polynucleotide kinase 3'-phosphatase)
- CDPF1 (cysteine rich DPF motif domain containing 1)
- NANOS3 (nanos C2HC-type zinc finger 3)
- ZFP36 (ZFP36 zinc finger CCCH-type)
- SQOR (sulfide quinone oxidoreductase)
- TIMP2 (TIMP metallopeptidase inhibitor 2)
- PLSCR1 (phospholipid scramblase 1)
- SQSTM1 (sequestosome 1)
- LCN2 (lipocalin 2)
- GPER1 (G protein-coupled estrogen receptor 1)
- LYN (LYN proto-oncogene, Src family tyrosine kinase)
- IL1B (interleukin 1 beta)
- IGFBP3 (insulin like growth factor binding protein 3)
- PTBP2 (polypyrimidine tract binding protein 2)
- PLCB3 (phospholipase C beta 3)
- CASP10 (caspase 10)
- DCUN1D4 (defective in cullin neddylation 1 domain containing 4)
- MYC (MYC proto-oncogene, bHLH transcription factor)
- AKR1C3 (aldo-keto reductase family 1 member C3)
- EIF4EBP1 (eukaryotic translation initiation factor 4E binding protein 1)
- AMDHD2 (amidohydrolase domain containing 2)
- JADE2 (jade family PHD finger 2)
- LRP10 (LDL receptor related protein 10)
- MAST2 (microtubule associated serine/threonine kinase 2)
- DENND4A (DENN domain containing 4A)
- CIAO3 (cytosolic iron-sulfur assembly component 3)
- P4HA2 (prolyl 4-hydroxylase subunit alpha 2)
- PHOX2A (paired like homeobox 2A)
- INPP1 (inositol polyphosphate-1-phosphatase)
- TRIM13 (tripartite motif containing 13)
- CLPX (caseinolytic mitochondrial matrix peptidase chaperone subunit X)
- PLP2 (proteolipid protein 2)
- TFDP3 (transcription factor Dp family member 3)
- POLD4 (DNA polymerase delta 4, accessory subunit)
- PGPEP1 (pyroglutamyl-peptidase I)
- FCHO1 (FCH and mu domain containing endocytic adaptor 1)
- UBQLN2 (ubiquilin 2)
- RRAS (RAS related)
- DRC4 (dynein regulatory complex subunit 4)
- ADGRE5 (adhesion G protein-coupled receptor E5)
- SIN3B (SIN3 transcription regulator family member B)
- TXNL4B (thioredoxin like 4B)
- IKBKE (inhibitor of nuclear factor kappa B kinase subunit epsilon)
- PRSS3 (serine protease 3)
- PSMB8 (proteasome 20S subunit beta 8)
- SLC27A3 (solute carrier family 27 member 3)
- PLOD3 (procollagen-lysine,2-oxoglutarate 5-dioxygenase 3)
- ARHGAP12 (Rho GTPase activating protein 12)
- SKIC2 (SKI2 subunit of superkiller complex)
- RALB (RAS like proto-oncogene B)
- MYLK (myosin light chain kinase)
- LSR (lipolysis stimulated lipoprotein receptor)
- STXBP3 (syntaxin binding protein 3)
- SULT1C4 (sulfotransferase family 1C member 4)
- DYNC2I1 (dynein 2 intermediate chain 1)
- FOSL1 (FOS like 1, AP-1 transcription factor subunit)
- ERBB4 (erb-b2 receptor tyrosine kinase 4)
- GLRX (glutaredoxin)
- KCNMB1 (potassium calcium-activated channel subfamily M regulatory beta subunit 1)
- ZNF248 (zinc finger protein 248)
- GRB10 (growth factor receptor bound protein 10)
- CSF2RA (colony stimulating factor 2 receptor subunit alpha)
- ZNF589 (zinc finger protein 589)
- MNAT1 (MNAT1 component of CDK activating kinase)
- SEPTIN2 (septin 2)
- CXCL2 (C-X-C motif chemokine ligand 2)

Decreased expression (65):
TRIB3, SLC7A5, ISOC1, TLCD3A, MAPK13, CNDP2, IARS2, CDC20, CASP7, CDK1, FBXL12, CCNB1, ZNF586, ACAA1, PLEKHJ1, ICAM3, GOLT1B, HMG20B, ZW10, B4GAT1, RPIA, SUV39H1, CHEK1, PSRC1, HMGCR,
ADI1, MYBL2, POLR2I, PLK1, RBM34, GLOD4, AURKB, NVL, UBE2C, CCNA2, HEATR1, DBF4, WASHC4, YKT6, TOR1A, LSM6, TOP2A, POLR1A, LSM5, NRIP1, DHRS7, MLEC, POLE2, TENT5C, DERL1,
CCDC86, SH3D19, MTFR1, DUSP14, NSDHL, KCNMB4, THOP1, S100A7, COCH, HADH, MRPS16, MELK, NFYB, HACD2, POP5
